Silenced gene: PAXIP1
Species: Homo sapiens
Database: CM4AI KOLF21J CRISPRi Gene Perturbation Atlas, Harmonizome

Up-regulated genes (218):
ABI1, ACE2, ACP7, AIFM3, AMPD1, AMT, ANKRD63, ANXA13, AQP8, ARC, ARL14EPL, ATG9B, ATOH8, ATP10D, B3GALT2, BCL2L13, BCO1, BNIP5, BPIFC, C2orf78, C5orf22, CA4, CA5A, CASR, CBLIF,
CBY2, CCDC174, CCDC187, CCDC50, CCNA1, CCNH, CCR9, CD300A, CFAP45, CHRNA5, CHRND, CLCF1, CMTM5, CNTROB, COL20A1, COMMD3, COX7A1, CPLX3, CRYAA, CSNK2A2IP, CSRP3, CTTNBP2NL, CXorf65, CYP4A11, CYP7A1,
DAB2IP, DAPL1, DDHD1, DNAAF1, DRC1, DRD5, DYTN, EBF2, EIF4G3, ENTHD1, ENTPD6, EPGN, ERG28, FAM209A, FCGR2B, FGR, FLYWCH1, FNDC8, FOXP2, FRMPD1, G6PC2, GAGE12H, GATA2, GATA3, GATA6,
GBX2, GDE1, GDF9, GEMIN8, GFI1, GFI1B, GMDS, GOLGA8R, GRK1, GYPB, GYS1, HMBS, HMGCS2, HPS5, HSPA1L, IL11, IL23R, IRS2, ISL1, ISX, ITGB1, ITIH1, KBTBD11, KCNA5, KCNK9,
KCNRG, KLF17, KLHL1, KLHL11, LCN10, LETMD1, LGI1, LMBR1L, LOC124906892, LRRK2, LVRN, LYZ, MAL, MARCOL, MATCAP2, MED26, MEPE, MICALL2, MLLT10, MNX1, MYOM3, NAPA, NCR2, NLRP10, NMBR,
NNMT, NR1I3, NTSR2, NUDT18, NUTM2D, OIT3, OR2AJ1, OR52A5, OVOL1, OXER1, PAFAH2, PAX3, PBK, PCDHGB2, PDCD1LG2, PEAR1, PKDREJ, PLA2G2A, PLA2G4E, PLCH2, PLCXD1, PNMA8C, POLR1E, PRNP, PTH2,
RELN, REPIN1, RFWD3, RNF113B, ROPN1, RPA4, RS1, S100A5, SALL2, SCIMP, SDR16C5, SDSL, SELPLG, SENP5, SERINC4, SF1, SLAMF6, SLC22A24, SLC25A45, SLC38A9, SLC52A2, SMIM35, SMPD4, SOX14, SPMIP1,
SSRP1, ST6GALNAC2, STAG2, STMN4, TAFA3, TARM1, TARP, TAS2R41, TAS2R5, TBC1D3I, TH, THAP11, THTPA, TIMP2, TLNRD1, TM4SF20, TMEM18, TMEM191C, TMPRSS15, TNFRSF6B, TPPP, TPPP3, TPRX1, TREH, TRIM29,
TTR, TUBAL3, TUT4, TYR, UMOD, UROC1, USP36, VCX3B, VPREB3, WFDC10A, WFDC8, XRCC1, ZC2HC1B, ZMYND10, ZNF276, ZNF420, ZNF593OS, ZNG1F
